# CPC012 HCC515 6H-BRD-K68202742 (trichostatin a)-10.0

Organism: Homo sapiens
Source: Enrichr library LINCS L1000 Chem Pert
Set type: genes differentially expressed after treatment with a drug or compound
Resource: https://clue.io/

Up-regulated or higher (111):
- AAK1 (AP2 associated kinase 1)
- AASS (aminoadipate-semialdehyde synthase)
- ABCE1 (ATP binding cassette subfamily E member 1)
- ABRAXAS2 (abraxas 2, BRISC complex subunit)
- ACADL (acyl-CoA dehydrogenase long chain)
- ACTB (actin beta)
- ADIPOR1 (adiponectin receptor 1)
- ALDH7A1 (aldehyde dehydrogenase 7 family member A1)
- ALDH9A1 (aldehyde dehydrogenase 9 family member A1)
- ALMS1 (ALMS1 centrosome and basal body associated protein)
- AMZ2 (archaelysin family metallopeptidase 2)
- ANGEL2 (angel homolog 2)
- ANKRA2 (ankyrin repeat family A member 2)
- ANXA2 (annexin A2)
- APBA1 (amyloid beta precursor protein binding family A member 1)
- APIP (APAF1 interacting protein)
- APMAP (adipocyte plasma membrane associated protein)
- APOBEC3A (apolipoprotein B mRNA editing enzyme catalytic subunit 3A)
- ARFIP2 (ARF interacting protein 2)
- ARHGAP28 (Rho GTPase activating protein 28)
- ARIH1 (ariadne RBR E3 ubiquitin protein ligase 1)
- ARSD (arylsulfatase D)
- ASPH (aspartate beta-hydroxylase)
- ATP2B2 (ATPase plasma membrane Ca2+ transporting 2)
- ATP5MJ (ATP synthase membrane subunit j)
- ATP6V0A2 (ATPase H+ transporting V0 subunit a2)
- ATXN2L (ataxin 2 like)
- AURKB (aurora kinase B)
- AVEN (apoptosis and caspase activation inhibitor)
- BAP1 (BRCA1 associated deubiquitinase 1)
- BMP10 (bone morphogenetic protein 10)
- C11orf71 (chromosome 11 open reading frame 71)
- C1orf35 (chromosome 1 open reading frame 35)
- C1QA (complement C1q A chain)
- C1QB (complement C1q B chain)
- CA12 (carbonic anhydrase 12)
- CA5BP1 (carbonic anhydrase 5B pseudogene 1)
- CALCRL (calcitonin receptor like receptor)
- CCDC6 (coiled-coil domain containing 6)
- CCNA1 (cyclin A1)
- CCNA2 (cyclin A2)
- CD8B (CD8 subunit beta)
- CDC14B (cell division cycle 14B)
- CEACAM3 (CEA cell adhesion molecule 3)
- CEP68 (centrosomal protein 68)
- CEP72 (centrosomal protein 72)
- CLDN15 (claudin 15)
- CLEC16A (C-type lectin domain containing 16A)
- CLPTM1 (CLPTM1 regulator of GABA type A receptor forward trafficking)
- CLU (clusterin)
- CNOT8 (CCR4-NOT transcription complex subunit 8)
- COL18A1 (collagen type XVIII alpha 1 chain)
- COL1A1 (collagen type I alpha 1 chain)
- COPS7B (COP9 signalosome subunit 7B)
- COPS8 (COP9 signalosome subunit 8)
- CORO1A (coronin 1A)
- CPN2 (carboxypeptidase N subunit 2)
- CRAT (carnitine O-acetyltransferase)
- CREG1 (cellular repressor of E1A stimulated genes 1)
- CUEDC1 (CUE domain containing 1)
- CXCL11 (C-X-C motif chemokine ligand 11)
- CYP3A43 (cytochrome P450 family 3 subfamily A member 43)
- CYP51A1 (cytochrome P450 family 51 subfamily A member 1)
- DHRS7 (dehydrogenase/reductase 7)
- DNAH3 (dynein axonemal heavy chain 3)
- DNAJB1 (DnaJ heat shock protein family (Hsp40) member B1)
- DNTTIP2 (deoxynucleotidyltransferase terminal interacting protein 2)
- DPT (dermatopontin)
- DRP2 (dystrophin related protein 2)
- DST (dystonin)
- DUSP1 (dual specificity phosphatase 1)
- DVL1 (dishevelled segment polarity protein 1)
- EIF4B (eukaryotic translation initiation factor 4B)
- EPS8L1 (EPS8 signaling adaptor L1)
- ERN1 (endoplasmic reticulum to nucleus signaling 1)
- ESRRA (estrogen related receptor alpha)
- EXOG (exo/endonuclease G)
- FAH (fumarylacetoacetate hydrolase)
- FBXO24 (F-box protein 24)
- FOXC2 (forkhead box C2)
- GADD45A (growth arrest and DNA damage inducible alpha)
- GOLGA1 (golgin A1)
- HERC6 (HECT and RLD domain containing E3 ubiquitin protein ligase family member 6)
- HLA-DRA (major histocompatibility complex, class II, DR alpha)
- HTR5A (5-hydroxytryptamine receptor 5A)
- IGHM (immunoglobulin heavy constant mu)
- ITGB4 (integrin subunit beta 4)
- LETM1 (leucine zipper and EF-hand containing transmembrane protein 1)
- LHFPL6 (LHFPL tetraspan subfamily member 6)
- LOC220594
- MLLT11 (MLLT11 transcription factor 7 cofactor)
- NPM1 (nucleophosmin 1)
- NPM3 (nucleophosmin/nucleoplasmin 3)
- NPY (neuropeptide Y)
- OPCML (opioid binding protein/cell adhesion molecule like)
- PAGR1 (PAXIP1 associated glutamate rich protein 1)
- PLEKHH3 (pleckstrin homology, MyTH4 and FERM domain containing H3)
- PLXNA1 (plexin A1)
- PPIG (peptidylprolyl isomerase G)
- PRCP (prolylcarboxypeptidase)
- RETREG2 (reticulophagy regulator family member 2)
- REX1BD (required for excision 1-B domain containing)
- SOD2 (superoxide dismutase 2)
- STK10 (serine/threonine kinase 10)
- STUM (stum, mechanosensory transduction mediator homolog)
- STX1A (syntaxin 1A)
- TAF7L (TATA-box binding protein associated factor 7 like)
- TEDC2 (tubulin epsilon and delta complex 2)
- TMEM97 (transmembrane protein 97)
- XK (X-linked Kx blood group antigen, Kell and VPS13A binding protein)
- ZNF586 (zinc finger protein 586)

Down-regulated or lower (68):
ATXN7L1, FAM149B1, CACNG2, JMJD6, LDB3, SPTAN1, BBIP1, CLCNKB, DAXX, APOBEC1, B3GALT1, BHLHE40, PCLAF, CD14, CRHR2, CEP43, TUBB6, CLASP1, NTRK2, XBP1, FAM120A, FAM163A, TRAPPC6A, KRT4, ATP9A,
DMAC2L, TBP, EMC7, CYTH1, ZNF821, CYP2A7, AUP1, AK2, UBE3C, DVL2, GABRR2, MTCL1, CLDN7, MPZL1, ATP2A3, DUSP10, SMNDC1, ZNF83, CYFIP2, GUF1, GRIA3, SGF29, UTP25, FERMT2, ADSL,
SH3BP5, CISD1, EHBP1, CDHR5, DIAPH1, CTNND1, AMACR, BIN1, LMX1B, ELAVL1, ASMT, PHKB, ASGR1, CUL9, GPR137, NUSAP1, ANK2, BCR
